# SP1 (DataSet_01_81)

Organism: Homo sapiens
Source: KnockTF
Method: differential expression after knockdown or knockout of a transcription factor or cofactor; direction is not given

Most changed genes, in the source's order (500):
MMP10, SYNM, MMP1, NFATC2, CHRNA9, ROPN1B, S100B, WNK4, KRT14, LYPD1, CPN1, A2M, CTSK, NANOS1, MGP, LOXL4, SNAI2, ROPN1, IFIT1, EFEMP1, PLP1, TAC1, INHBE, EGR2, HMCN1,
CAV1, PHLDB2, UTS2, PRSS23, SHISA2, CNTN4, MITF, GEM, PGCKA1, FAM20C, TXK, OLFML3, CRISPLD1, BIRC3, NR2F1, ARNT2, TNS3, TSLP, FCRLA, LOC100190986, LYPD3, BAMBI, PDZD2, DNM1, CTH,
HSPA2, IGFBP4, PCDH7, OLFML2A, TXNIP, LPCAT1, TRAF1, PREX1, ITGA9, CCNA1, REEP1, CEBPG, ABAT, TRIB3, TJP2, MAP2K6, INAVA, CNRIP1, TMEM47, IL1A, PLPP3, RXRG, GPX3, ERN1, AKAP12,
NPTX2, AFAP1L2, PHLPP1, EGR1, H2AC6, CITED2, POLR2A, BEX2, SLITRK5, MARCKSL1, COL8A1, HKDC1, AMN1, PMAIP1, MXD1, NRGN, MEF2C, GRAMD2B, CCNE2, GLDC, SYT1, MOXD1, EMILIN1, MAF, SLC22A15,
ANKFN1, PLAT, SP4, ECM2, OBSL1, SPRR2B, PCSK1, JAG1, UBE2QL1, LOC728392, TFAP2B, NDRG4, CAMTA2, PCDH9, AREG, ZNF618, ZNF41, FSTL1, PDZRN3, LRRK2, HTRA1, TSPAN11, HPDL, SLITRK6, PPP1R15A,
CSGALNACT1, C6orf141, MEOX2, ARRDC4, GASK1B, VEGFA, PTOV1, SCD5, BFSP1, GAS1, MARVELD1, PCNA, RAVER1, B3GNT1, CCN1, ANKRD34A, CD55, ABCB4, CLIP3, GDF15, NFIX, SCARA5, STC1, MAP1B, GFPT1,
IFRD1, ALDH1L2, LUM, DDIT3, SLC7A11, ADI1, C1GALT1, FAM241A, FABP7, C5orf58, SVBP, DENND2B, ARRDC3, CCPG1, FZD1, FZD7, RGS17, SP1, PYROXD2, PSPH, KIAA0040, PRICKLE2, GRB10, HAPLN1, PLCD4,
KLF10, NRP1, DKK1, TPM2, PTCH1, CILK1, ANKRD13B, PTPRZ1, KLF4, FGFBP2, SLC31A1, POLR2L, GBP2, KAT2B, TMEM268, ENPP2, LOC100272217, LOXL2, PRKAR2B, CDCP1, SYTL2, ASS1, OPHN1, FAM78B, SHROOM2,
ASB9, PRR12, CADM1, FASN, SPATA20, PTPDC1, STARD13, ARG2, SSBP3, FBN1, TMEM267, CSRP2, UXS1, ABHD15, HSPA13, TRIB2, RAB26, COL6A3, SCARB1, GDF11, ARHGEF3, SESN2, NUPR1, TLE4, MAGED1,
TENT5A, ARID5B, TMEM98, HLA-DPA1, NFIL3, INHBA, TIMP2, NRN1, ZNF267, MANEAL, CEP70, SF1, THBS1, PLXNB3, CCDC112, PFKFB3, IER2, E2F7, HSPE1, ARHGAP11A, SERPINE1, BNC2, GYS1, RNF157, CALR,
HLA-DMA, TBX2, ASAP3, COL12A1, HCG11, GPR176, BMP2, NCALD, TMEM17, SFRP1, NDRG2, SLAIN1, ANK3, TRIM16, FHOD3, AKNA, IGFBP6, LAT2, CSRNP1, TES, PYROXD1, EGR3, SIPA1L2, PDLIM1, COL15A1,
NME4, EPHA7, HEG1, ZNF184, TNS2, ZNF503, ATP6V0A4, DLX2, TIMP3, ABCC2, LIF, ID3, C17orf75, ECM1, PLK2, SALL2, FRMD6, CHIC2, ATF3, VHL, HINT3, OAF, HERPUD1, BLTP3A, TIPARP,
RBMS3, ATP1B1, HSPB1, LYZ, KIRREL1, RALGDS, PLXND1, FJX1, ORAI3, PDE4D, CASTOR2, ULK1, S100A1, TMCC3, TRAPPC6B, CCN2, SARS1, CHST2, SLC39A10, UFM1, CHAC1, LIAT1, CHST12, SLC26A2, TRIM6,
VWA5A, AKTIP, BTN3A3, GMNN, TRIM9, HSPA12A, DNAJC12, EPHX1, P3H4, ATG12, COQ8A, FCRLB, CEMIP2, TSPAN12, PKD2, FGF2, SNTB2, HRH1, GINS1, UPP1, SRGN, MGLL, PLEKHA4, MLLT3, FBLL1,
LRRC20, ARC, H2AX, SLC38A1, SLFN5, PIP5K1C, LRRC4B, ZC3HAV1, FKBP1B, PDGFRL, CDKN2C, ADGRF1, ABCA1, OAS1, TARBP1, MPPED2, STON1, CHST14, FXYD7, ANPEP, FUT8, FAM111A, PDE3A, LIAS, NFE2,
CRTC2, PAG1, PDK4, ASF1B, COMMD9, KPNA4, AP1M1, RFX3, NAMPT, TMEM14A, WIPI1, SGK1, GLT8D2, ZFP42, BCAT1, CCNB1IP1, TUBE1, UBL7, CARD6, RNF150, RPS6KA2, GNL3L, HLA-DRB6, DNAJC17, MAP2K2,
SMAD6, HSPB8, TLE2, KBTBD7, ITGA10, ESRP1, CHD2, TAFA2, PRSS12, ADAMTS1, PODXL, SLC12A8, RAPGEFL1, RCC1, DNAJB9, MTHFD2, NT5DC2, EVI2A, YARS1, TGFBR3, LOC374443, INPP5A, PPP1R14C, STAT6, TNFRSF21,
NIBAN1, PLPP4, SHROOM3, ACSS3, BST1, PAQR3, SHISA4, N4BP2, ZDHHC20, TRIM28, ROPN1L, BTN3A2, FGF14, S100A4, FEZ1, PXK, EXTL1, WARS1, DDIT4, ART3, GOT1, CAPN5, HACE1, COL16A1, PDLIM2,
NMU, AGA, PEBP1, DAAM2, ZC3H8, HLA-DRA, TGM2, IGFBP7, SCYL2, SRRT, SVIL, PRAME, SOX10, GRPEL2, NETO2, TANC2, SACK1D, SLC6A6, SH2D2A, TMEM167B, CD74, TNFRSF10B, TMEM87B, CDK2AP1, CLSTN1,
RASA1, PLEKHO1, GBGT1, ATP2B4, TOB1, ANLN, CRYL1, PDE4DIP, KATNA1, GPR161, RBCK1, WDR6, SLC3A2, TMEM158, LRRC17, TYRO3, RETREG1, PKNOX2, CREM, FHOD1, RHOG, IL11, CPA4, CEBPD, RCAN1
